Gene list: BRD-K83942575
Species: Homo sapiens
Database: Harmonizome dataset LINCS L1000 CMAP Chemical Perturbation Consensus Signatures
Set type: small molecule perturbation
Association: gene-small molecule associations by differential expression of gene following small molecule perturbation
Measurement: gene expression by L1000 assay

Increased expression (200):
MTR, HELLS, DENND3, CERS4, KIF3A, IRGQ, AFF2, NR2F2, EBF2, OAS3, FLT4, PTGER4, NDRG4, SPR, HTR3A, IL22, PDZD8, MKNK2, AVPI1, SOBP, CRYBG3, WBP4, IZUMO4, UBAP2, ZSCAN2,
SLC24A3, MTUS1, GPR157, SHCBP1, UNC45A, LAMA2, ZNF706, PTCH1, PTPRS, NUDT9, AEN, FANCI, TTC23, CTNND2, HMHB1, CDC42EP4, PIK3C2B, LGALS3BP, C10orf95, IL21R, RAB20, ADAMTS5, IL33R, MBNL2, SERPINA1,
NOL8, DCUN1D2, SAP30BP, RAB21, DSC2, SLC8B1, EBI3, MRPS11, GALNT6, NOP14-AS1, PGBD5, DNPEP, TACC2, CPSF6, ALLC, CRYBG1, PUDP, IKBKG, EPB41L3, PPCDC, WIPI1, PALMD, CAPN11, TMPRSS5, SAMD4A,
HAUS7, FDXR, SLC4A8, USP8, KXD1, SASH1, FTO, GARRE1, CHRNA10, TUBBP5, NAT9, SLC18A1, SLC26A2, ACTMAP, RAB32, PCDH1, PDIA5, ASRGL1, BATF3, FLRT3, PDZD2, IL18R1, CD55, POU2F1, HNF4A,
VWA8, SEMA3G, IFI27, UAP1L1, POLH, GAREM1, TLN2, BNC2, GPR4, ZNF446, PRKD2, MPHOSPH9, WNT8B, MAP1LC3C, PLCE1, DNAJB2, NAA10, TRAIP, CCP110, SLC18A2, OAS1, GAS7, MXD4, PCBP3, SLC6A14,
NPR1, EDNRB, TIAM2, NYX, SPRY2, LETM1, CAPN5, CD70, ERC2, DNAAF8, RUNX1, CAVIN2, MUC2, IRF4, CNOT2, LIMK2, LARGE1, CCDC85C, OSR2, TCHH, ITIH5, SERPINA5, NRCAM, ANOS1, HPSE2,
CYP2W1, RAB11FIP3, DAAM1, ATXN7, SLC35D1, PIGZ, NUDT18, NECTIN1, EDEM1, UBTD1, CD80, ATP1A3, TMEM160, REEP4, UTRN, RUFY3, CHRNA5, ZNF536, PKIA, TRMO, COX5A, SRGAP3, SYT11, FASTKD5, ARHGEF10,
NRG2, ATR, CACNB3, FAM174B, SCRIB, SMC1A, IFNAR2, MOAP1, OCRL, NR4A1, ALDH1A2, PROCR, SAP18, NSMCE4A, APBB3, LMCD1, KCNK12, SLC39A8, DDC, GINS3, THTPA, NAA16, EDN1, BMP2K, SPON2

Decreased expression (198):
GLOD4 UBE2C RYK ACTR3 CISD1 VEGFC CRMP1 PDGFC TMEM248 ACAN MED20 POTEKP LEPR DLG2 MTREX ATXN10 ARNT2 LBH ARCN1 CYP2E1 GRHPR DNAL4 SRF STYXL1 COX8A
PICALM ADD2 TBC1D1 UBE2G1 NMU RBM4B SERPINE2 EYA1 RBFOX2 HERC2P3 AFF3 PLPPR1 IMPACT TTC4 KCNMA1 KRT33B GCNT2 CYP2C9 OPCML ASB8 ERMP1 DSP STK32B PSMB6 C9
PRKCB SMARCA1 PIGK RDH16 CCNI PRCP SUN2 DLX5 C8A TVP23B PSMB1 PSMB2 TXNRD3 COPS3 HPS4 EFS CYTL1 GPD2 CYP2C8 CHMP3 DRAP1 TSN ZDHHC4 PIK3C2G PPP2CB
RAB25 ENAH DLG3 KRTAP1-1 COLEC10 RAB1B RBM4 GPN1 HMGB2 SEPTIN7 HTRA1 DOK2 ELP4 DYNLT1 THY1 SLC25A24 MAPK1 HPX ENG HS3ST1 SPOP SEC24B COL6A3 USP21 SLC20A2
H2BC21 FCMR MMADHC UBE2L6 PEX19 CTSB ESRP2 KLRG1 ACTC1 ANXA10 PRAME NOTCH2 HLA-DMA CYP1A2 PDE2A RAG1 HDAC2 IGFBP1 POLR1C CDC5L EFHD1 FZD7 BCL7B NAA50 CMPK1
GSE1 CTLA4 GLRB SIPA1 CSN1S1 RRAGB PAX9 COX7A1 F12 RRAGA RAC1 TRMT5 DYNC1I1 H2BC5 GPX7 BGN VOPP1 CNGA1 DNPH1 GTF2H5 STAMBP CYP26A1 BID P4HA1 MEA1
FBXO7 ADAMTS2 AIP PTPRF CCL23 MLX GSTM3 INTS5 TNFSF13 AZF1 DLEU1 ACKR5 KDSR KCND3 MAP2K4 DDHD2 APLP2 CCKAR RPS6KA6 ITCH CD4 COMT KLRD1 PON1 LGI2
MPC2 NDRG2 B4GALT3 CLTA MACROD1 HNMT UBE2D3 IFT46 ALDH9A1 DCTN5 SPATA6L EIF3I RAF1 DIO1 VPS35L KPNA6 CAMK1G CLEC4M ARHGEF10L PAK2 TPST2 HBB SELPLG
